TCF4 (DataSet_01_241)
Homo sapiens, KnockTF

Method: differential expression after knockdown or knockout of a transcription factor or cofactor; direction is not given

Most changed genes, in the source's order (500):
CRYAB, TCF4, MFAP4, DDX10, IFI44L, CLIP3, ALDOC, LEMD1, SERPINF1, BNIP3, SPC24, PCDH20, DENND2A, MCM4, FAM181B, APOD, HSPH1, ACTG2, PTGDS, POGLUT3, SLC15A3, SOX4, PNCK, KLF9, SIDT2,
ATAD2, TYMS, ANLN, PLPPR4, HMGB2, KIF22, C1QL1, NUSAP1, CDCA3, GPR137B, IGFBP7, HMMR, MCM5, RRM2, NNMT, SOX3, SELENOM, TTYH1, SEZ6, SAT1, AURKB, BGN, LAMA5, SACK1D, RGS16,
KCNJ2, ATAD3A, CHEK1, FOS, FANCI, CEP55, SERPINE1, H2AX, ACTR3, RGS4, RNF19A, SPDL1, CASTOR3P, FEN1, PPP3R1, EXOSC6, BCYRN1, VSNL1, PTMA, NUPR1, CCDC86, DLGAP5, PLEKHB1, NEFM, MIAT,
IFI35, IFITM1, ASPM, PNMA1, AURKA, RANBP1, HNRNPM, IGDCC3, IL11, SLC27A1, MCM2, HDC, ODC1, PI3, TAF15, SKA1, TTK, TOP2A, CTSF, DIP2C, HNRNPL, UBE2T, CADM4, SNORA12, THY1,
NUTF2, POLR2B, PBK, MRPL12, MTA2, TFPI2, NOP56, XRCC5, BST2, CCT6A, COL1A1, EXOSC9, RPE65, BOC, RAB4B, CHST3, TRIP13, RAD51AP1, EID2, TINF2, DNAJC9, ITGAE, CTNNAL1, LEFTY2, LOC723972,
RAN, EXOSC8, TPP1, SRPK1, CCNA2, PIMREG, MEG3, CDCA8, KIF23, TFDP1, CLPTM1L, PTGES3, MAGOH, FHDC1, POLD1, FRZB, YPEL5, TK1, EIF5A, JAG1, TM4SF1, TRAPPC6A, AMT, MELK, DEK,
C1QBP, FOXM1, CBR1, RRM1, STC1, WEE1, S100A4, LOC642852, JPT1, GPC2, CNPY2, NOP58, MCM6, PTTG3P, CERCAM, RRAS, BIRC5, PM20D2, SLC16A3, RND2, KPNB1, AGT, PLEKHG1, OCIAD2, ID3,
PTHLH, SRRM1, DNAL4, HMOX2, TMEM141, VRK1, AKR1C3, CHRNA1, KIF2C, CENPU, ECH1, HNRNPA3, FH, MST1, KIFC1, BAMBI, IPO9, NTS, ARHGEF12, PIF1, TAGLN2, PEX6, CLDN5, STIP1, TNNC1,
NDP, IGFBP5, ARNT2, CEBPB, HJURP, CDC42EP4, PSMG1, GNPTG, BARD1, NCAPG, MAD2L1, RASL11B, PDGFRA, DNASE2, DLAT, SPSB3, GMNN, PTBP3, LMBRD1, MSRB2, WDR77, GFAP, BUB1B, CCDC28B, LOC729234,
ACSL1, CDT1, NCAPD2, CCNF, COQ2, ALDH3A1, GINS2, DACT3, PRELID1, TIMCC, LASP1, PPP3CA-DT, ANXA3, HES4, TNP2, LOC100128288, MGST2, BET1L, TIMP1, TTLL12, POLE, AHNAK2, GTPBP4, ADGRG1, TPST2,
TSPAN9, DSN1, BUB1, CPT1C, CDC20, CCDC85B, LZTS1, BLMH, SLC67A1, PDGFRB, GAREM1, RNF145, CPS1, PEX11G, EBNA1BP2, NINJ1, ITM2C, TBPL1, OIP5, AHCYL2, CKS2, XPO6, GOT2, HDGF, GCN1,
RAB9A, CD63, UHRF1, RBP1, SNHG9, SYNCRIP, CEBPD, WBP2, ADA, IQCN, RFXANK, HNRNPAB, NAT9, CENPK, CCT2, IGF2BP3, ELOA, IER3IP1, RFC4, LMNB2, SLC25A13, AMOT, ACADM, ALYREF, TNFRSF12A,
POLA2, TMEM178A, GPAT3, ME2, ATP1B2, LMCD1, MED26, LOC388588, HELZ2, RCOR2, PRSS23, XPC, SCX, OCEL1, TUBGCP5, VPS26B, FREM2, LOC728643, SAT2, ST13, SNAP29, KMT5A, H2AC6, XRCC3, PHB1,
MFGE8, SALL2, PCDH19, NEK2, RPA2, POLR2E, OXCT1, NOC3L, SRPX2, TMEM63A, ZFAND6, CXXC4, MCM3, RNF220, CD2AP, IGFBP3, BLOC1S1, HES6, CALY, PROS1, MOGS, APOE, TRAP1, CAPN5, RETREG1,
SLC4A7, ARHGEF6, RRP15, CRTC3, APBB3, SVEP1, CDCA2, HDAC3, HES5, IPO7, WDR6, CEND1, MTDH, SATB2, CRYL1, COTL1, LOC340094, LOC644936, SSBP1, CHTF18, SMC4, PLAU, LPP, DHRS7, WSCD1,
NARF, RAB32, COBLL1, DHRS3, KDM6B, ZDHHC12, KIFAP3, FAM120B, MRGPRD, VMA22, CD99L2, NRBP2, TLCD1, KARS1, HNRNPH3, ARB2A, CA12, USP13, PRCP, DGAT1, PRMT3, KPNA2, FBXO8, EPC1, BTBD1,
TMEM108, SFN, PJA2, NRP1, RNF167, TACC3, CRIPT, NISCH, MGST3, IER3, HNRNPH1, IFI44, CHIC2, ZDHHC6, PLOD1, TIMELESS, IFRD2, DAPL1, NUP107, CENPA, CREG1, TM7SF2, LHPP, LZTR1, SNORA61,
PEX11B, C2, MXD4, KCNS1, NANOS3, TCP1, SF3B4, NEIL2, NBL1, CFLAR, RPS6KA4, TIMM8B, REEP5, TWIST1, SDSL, NMRAL1, EWSR1, KIF20B, CDKN3, PLXNA1, OXER1, POLR2D, CIAO2B, BTD, GLRX,
HDDC3, SYT17, CHST11, HOMER2, MTSS1, HSPA1B, CYB5A, SNORD83B, THOC1, HACD1, TMEM131L, NUP93, LIG1, HSPE1, SIVA1, SSPN, NUDT18, EPB41L3, RIOK2, PSMD8, IER5L, NCALD, KIF14, SFXN1, COMMD3,
NCOA5, NPC2, TUFM, THAP10, ABCE1, TBL1XR1, FHOD1, PLEKHA4, TROAP, LMNB1, PHF5A, ASCC1, PDSS1, NUP205, RCN3, VASH1, GAL, H2BC5, P4HA2, TMED4, ITGA7, GPX3, NUCLEOLIN, LRRN3, KNTC1
